Organism: Homo sapiens
Source: Enrichr library Old CMAP
Set type: genes differentially expressed after treatment with a drug or compound
Resource: http://www.broadinstitute.org/cmap/

Up-regulated or higher (100):
- RIPOR2 (RHO family interacting cell polarization regulator 2)
- EDRF1 (erythroid differentiation regulatory factor 1)
- CLDN11 (claudin 11)
- MFAP3L (microfibril associated protein 3 like)
- FLRT2 (fibronectin leucine rich transmembrane protein 2)
- IL1R2 (interleukin 1 receptor type 2)
- FKBP5 (FKBP prolyl isomerase 5)
- IL1R1 (interleukin 1 receptor type 1)
- LDLRAD4 (low density lipoprotein receptor class A domain containing 4)
- TMT1A (thiol methyltransferase 1A)
- IL27RA (interleukin 27 receptor subunit alpha)
- FGF9 (fibroblast growth factor 9)
- NCLN (nicalin)
- GPR153 (G protein-coupled receptor 153)
- ACSBG2 (acyl-CoA synthetase bubblegum family member 2)
- CNGB3 (cyclic nucleotide gated channel subunit beta 3)
- THBS1 (thrombospondin 1)
- DCAF17 (DDB1 and CUL4 associated factor 17)
- FPR1 (formyl peptide receptor 1)
- PCNX1 (pecanex 1)
- KLF9 (KLF transcription factor 9)
- THAP9 (THAP domain containing 9)
- RHBDF2 (rhomboid 5 homolog 2)
- BIN1 (bridging integrator 1)
- TMOD3 (tropomodulin 3)
- CRISPLD2 (cysteine rich secretory protein LCCL domain containing 2)
- WDR25 (WD repeat domain 25)
- OLAH (oleoyl-ACP hydrolase)
- GTF2A1 (general transcription factor IIA subunit 1)
- PDLIM4 (PDZ and LIM domain 4)
- PRR5 (proline rich 5)
- CEACAM3 (CEA cell adhesion molecule 3)
- GRB7 (growth factor receptor bound protein 7)
- CTIF (cap binding complex dependent translation initiation factor)
- PER1 (period circadian regulator 1)
- MAFB (MAF bZIP transcription factor B)
- RHOH (ras homolog family member H)
- N4BP2L2-IT2 (N4BPL2 intronic transcript 2)
- PCOTH (prostate and testis expressed opposite C1QTNF9B and MIPEP)
- TBXA2R (thromboxane A2 receptor)
- TMEM39A (transmembrane protein 39A)
- ADORA3 (adenosine A3 receptor)
- CCR2 (C-C motif chemokine receptor 2)
- DUSP1 (dual specificity phosphatase 1)
- OLFML2A (olfactomedin like 2A)
- SPTLC2 (serine palmitoyltransferase long chain base subunit 2)
- CCL20 (C-C motif chemokine ligand 20)
- TNFRSF8 (TNF receptor superfamily member 8)
- PRSS16 (serine protease 16)
- TRAPPC9 (trafficking protein particle complex subunit 9)
- SDC2 (syndecan 2)
- ATP10B (ATPase phospholipid transporting 10B (putative))
- IL13RA1 (interleukin 13 receptor subunit alpha 1)
- DKK2 (dickkopf Wnt signaling pathway inhibitor 2)
- GSTT4 (glutathione S-transferase theta 4)
- CXCL6 (C-X-C motif chemokine ligand 6)
- SLC5A2 (solute carrier family 5 member 2)
- AREG (amphiregulin)
- ACSL1 (acyl-CoA synthetase long chain family member 1)
- ZFYVE9 (zinc finger FYVE-type containing 9)
- ZMIZ2 (zinc finger MIZ-type containing 2)
- FURIN (furin, paired basic amino acid cleaving enzyme)
- LY6D (lymphocyte antigen 6 family member D)
- NCAPH2 (non-SMC condensin II complex subunit H2)
- CABP1 (calcium binding protein 1)
- UROD (uroporphyrinogen decarboxylase)
- RB1 (RB transcriptional corepressor 1)
- SMAD3 (SMAD family member 3)
- CDC42BPA (CDC42 binding protein kinase alpha)
- DAPK3 (death associated protein kinase 3)
- PRKCI (protein kinase C iota)
- MAP3K6 (mitogen-activated protein kinase kinase kinase 6)
- CLTA (clathrin light chain A)
- LOC100288640
- ZBTB16 (zinc finger and BTB domain containing 16)
- TMOD1 (tropomodulin 1)
- RUFY3 (RUN and FYVE domain containing 3)
- SH3BP2 (SH3 domain binding protein 2)
- CD163 (CD163 molecule)
- MAP7 (microtubule associated protein 7)
- SAMSN1 (SAM domain, SH3 domain and nuclear localization signals 1)
- SH2D4A (SH2 domain containing 4A)
- CFAP45 (cilia and flagella associated protein 45)
- PLSCR3 (phospholipid scramblase 3)
- OR10H1 (olfactory receptor family 10 subfamily H member 1)
- FLT3 (fms related receptor tyrosine kinase 3)
- CPD (carboxypeptidase D)
- TEF (TEF transcription factor, PAR bZIP family member)
- FN1 (fibronectin 1)
- SLAMF1 (signaling lymphocytic activation molecule family member 1)
- TSC22D3 (TSC22 domain family member 3)
- ZNF609 (zinc finger protein 609)
- PLXND1 (plexin D1)
- LOC91316
- ABHD6 (abhydrolase domain containing 6, acylglycerol lipase)
- CDK10 (cyclin dependent kinase 10)
- SPTB (spectrin beta, erythrocytic)
- SLC19A1 (solute carrier family 19 member 1)
- ANGEL2 (angel homolog 2)
- KCNJ2 (potassium inwardly rectifying channel subfamily J member 2)

Down-regulated or lower (100):
USP19, TRIM25, ELP6, VPS33A, INPPL1, TRAF2, ARAP3, DYSF, RAB13, PNOC, RFPL3, SH2D3C, GRPR, MPP3, APOBEC2, CDH10, MYBL1, INO80D, XDH, STEAP3, CNN2, RAP1GAP2, ZBTB22, HLA-J, PMFBP1,
CAPN1, H2BC10, PLP1, COQ6, HROB, ZMYM3, GPRC5C, TNFSF9, ACADS, HERC6, GJA1, TEDC2, PRR14L, IPO8, ZNF219, ZNF76, NPFFR1, FBXW7, KLK5, FHIT, HOOK2, GPRIN2, THBS3, ZNF197, TRIM9,
SCAMP5, SIDT1, ELMO3, IFT56, PLCB3, LOC100287025, EPHA4, ZNF747, SGCE, INA, CYP2W1, SLC5A5, TRAF1, ZNF250, EXOSC1, PHC1, LINC00260, CCL2, ARHGEF10L, ACP6, APOBEC3B, FGL1, ZBTB39, CCDC9, PTDSS2,
CEP97, SIGLEC15, RPGR, STRN4, TMEM184B, FMNL1, KRT8P12, SPATA1, PGPEP1, GDPD3, SPINT1, BTF3P12, DYM, SENP7, PAK1, H2AC14, TM7SF2, BCL7C, C1orf105, BTBD8, TMEM158, PPFIA4, CNR2, SLC4A2, ZCWPW1

Gene set: fludroxycortide-2184
